# LJP008 A549 24H-GSK-1070916-0.12

Organism: Homo sapiens
Source: Enrichr library LINCS L1000 Chem Pert
Set type: genes differentially expressed after treatment with a drug or compound
Resource: https://clue.io/

Up-regulated or higher (12):
- TRIM22 (tripartite motif containing 22)
- SESN1 (sestrin 1)
- TNFAIP2 (TNF alpha induced protein 2)
- BAX (BCL2 associated X, apoptosis regulator)
- FAS (Fas cell surface death receptor)
- GADD45A (growth arrest and DNA damage inducible alpha)
- CDKN1A (cyclin dependent kinase inhibitor 1A)
- KRT7 (keratin 7)
- ZMAT3 (zinc finger matrin-type 3)
- AMIGO2 (adhesion molecule with Ig like domain 2)
- GSTA1 (glutathione S-transferase alpha 1)
- FDXR (ferredoxin reductase)

Down-regulated or lower (6):
EHF FXYD3 HOPX LEF1 PLTP TYRP1
